# BRD-K41895714_AS-605240_HCC515_24_h_3.33_um

Organism: Homo sapiens
Source: Harmonizome dataset LINCS L1000 CMAP Signatures of Differentially Expressed Genes for Small Molecules
Set type: small molecule perturbation
Association: gene-small molecule associations by differential expression of gene following small molecule perturbation
Measurement: gene expression by L1000 assay

Increased expression (72):
1060P11.3, ACTA2, ACTG2, ADARB1, ADH1B, AKR1B10, ALDH1A1, AMACR, ASCL1, CA12, CCP110, CDC45, COXFA4L2, CPA3, CRYAB, CTSH, CYB5A, CYP4B1, EPHX1, FBLN1, FBN2, FGF9, GARRE1, GATA2, GATA3,
GLUL, GPER1, GSTA4, GSTT1, GULP1, HLA-DQA1, HMOX1, HOPX, HSPB8, ID4, IFI27, IFI44L, IFI6, IFIT1, IMPA2, ITM2A, KRT6A, LGR5, LRRN3, MAGEA3, MAGEA6, MAGED1, ME1, MYLK, NAMPT,
NOTCH3, NUPR1, PDLIM1, PDZK1, PIK3R3, PLA2G2A, PLPP1, PLS3, PODXL, PPIC, PRAME, PTPN6, RGCC, RNASE1, RPS4Y1, S100A14, S100A8, S100A9, SCNN1A, TPSAB1, TPSB2, VEGFA

Decreased expression (53):
- ADD3 (adducin 3)
- ALDH1A3 (aldehyde dehydrogenase 1 family member A3)
- ANXA1 (annexin A1)
- CBFB (core-binding factor subunit beta)
- CCND1 (cyclin D1)
- CCNE2 (cyclin E2)
- CHN1 (chimerin 1)
- CHST15 (carbohydrate sulfotransferase 15)
- CKLF (chemokine like factor)
- COL10A1 (collagen type X alpha 1 chain)
- CPE (carboxypeptidase E)
- CSGALNACT1 (chondroitin sulfate N-acetylgalactosaminyltransferase 1)
- CTBP2 (C-terminal binding protein 2)
- CXCR4 (C-X-C motif chemokine receptor 4)
- CYP1B1 (cytochrome P450 family 1 subfamily B member 1)
- DDX21 (DExD-box helicase 21)
- DPYSL3 (dihydropyrimidinase like 3)
- DUSP6 (dual specificity phosphatase 6)
- EIF5A (eukaryotic translation initiation factor 5A)
- ESR1 (estrogen receptor 1)
- FABP5 (fatty acid binding protein 5)
- FOSL1 (FOS like 1, AP-1 transcription factor subunit)
- GLIPR1 (GLI pathogenesis related 1)
- HMGA1 (high mobility group AT-hook 1)
- IFI16 (interferon gamma inducible protein 16)
- IFRD2 (interferon related developmental regulator 2)
- ITM2C (integral membrane protein 2C)
- KCTD12 (potassium channel tetramerization domain containing 12)
- KIF14 (kinesin family member 14)
- LUM (lumican)
- MARCKS (myristoylated alanine rich protein kinase C substrate)
- MTFR1 (mitochondrial fission regulator 1)
- NBPF10 (NBPF member 10)
- NET1 (neuroepithelial cell transforming 1)
- NPAS2 (neuronal PAS domain protein 2)
- NPTX2 (neuronal pentraxin 2)
- PDE4B (phosphodiesterase 4B)
- PPIF (peptidylprolyl isomerase F)
- PPP3CA (protein phosphatase 3 catalytic subunit alpha)
- PRKAR2B (protein kinase cAMP-dependent type II regulatory subunit beta)
- PSPH (phosphoserine phosphatase)
- SCUBE2 (signal peptide, CUB domain and EGF like domain containing 2)
- SLC43A3 (solute carrier family 43 member 3)
- TESC (tescalcin)
- TFAP2C (transcription factor AP-2 gamma)
- TFDP1 (transcription factor Dp-1)
- TGIF2 (TGFB induced factor homeobox 2)
- TIAM1 (TIAM Rac1 associated GEF 1)
- TM4SF1 (transmembrane 4 L six family member 1)
- WASHC4 (WASH complex subunit 4)
- XPNPEP1 (X-prolyl aminopeptidase 1)
- YTHDF1 (YTH N6-methyladenosine RNA binding protein F1)
- ZNF423 (zinc finger protein 423)
